Screen: Decreased resistance to virus in TIME, Virus:  Human gammaherpesvirus 8 (Kaposi's sarcoma-associated herpesvirus KSHV)
Species: Homo sapiens
Database: BioGRID ORCS
Description: KO of hit genes results in decreased viability in cells latently infected with KSHV
Cells: TIME (microvascular endothelial cell line)
Setup: Virus Exposure, 8 Days, Virus:  Human gammaherpesvirus 8 (Kaposi's sarcoma-associated herpesvirus KSHV)
Phenotype: response to virus
Library: Human Activity-optimized genome-wide library (CRISPRn, knockout, Cas9)
Format: Pool, positive selection
Genes scored: 11468
Analysis: MaGeCK
Hit criterion: Score.4 (Log2FC) > 2.75
Study: Holmes DL (2020), PMID 33122441

Hits (1630):
SNX11, TCAIM, POFUT4, DNAJC15, NOLC1, LCOR, STAU2, SMAGP, PSPC1, MOB3C, SF3A2, DENND5A, TUT1, CAPNS1, SCN8A, KTN1, BHLHE41, FRS3, PHF11, LDLR, ZNF771, TMX4, PLCXD1, TJAP1, BNIP2,
GRAMD1B, POLR1G, GPR161, ZNF821, CDV3, LIMK2, RNF126, ATOSA, MTMR12, TMEM263, SBNO2, MRPS34, ZDHHC9, USB1, GREM1, DLL1, PHF2, GIMAP4, CIRSR, NKIRAS1, ZNF622, EZR, GK5, CWC27, SEMA3F,
COX5A, GPR85, BMP6, SQSTM1, TMEM38A, CCNJL, FAT1, B3GLCT, ARHGAP5, H2AX, TSEN54, TMEM163, UNC13D, LIPG, RECQL5, GYG1, HERC6, ESF1, TRIM21, INKA1, HJURP, ZNF2, STX10, LYRM9, RPL10A,
MYADM, CPT1C, LRATD2, RHOU, MAP3K10, PTGER4, TOR3A, SERPINH1, MCM2, ADM5, ZBTB25, FANCL, TTF1, FGD5, PITPNM3, APOLD1, FAM78A, ST6GALNAC6, H2AC6, DTL, NDOR1, SLC38A4, KRT222, PRKCZ, TRAIP,
HOXA10, ZSWIM5, NOP58, GNL3L, TLE2, PPIL3, RRP1, E2F5, MOV10, ELMOD3, BRIX1, PDCD2L, PPM1J, EEF1D, SUCLA2, GGA2, RILP, ZNF627, SUN2, DAAM1, S100A6, SAMD14, TXNRD2, TMEM62, MXRA8,
RASSF4, TLCD3A, CRTC2, OTUB1, L3HYPDH, NBEAL2, CRYZL1, ANKRD29, FKBP2, ADA2, TMEM242, ATP5PD, TNFRSF10A, SLC37A2, BMP2K, PRPS2, GPATCH8, ATP8B4, OSBPL5, GRIPAP1, DEGS1, TDRD10, CELF1, FKRP, GRWD1,
QRICH2, METTL6, PAPSS2, RELA, LRWD1, USP1, TCIM, SIRPB2, TMEM178A, CEP68, TMEM87B, PRMT7, HSD11B1, MRPL20, ABCA2, SHISA9, FECH, NPC2, NXPH3, ARFGAP3, FAM8A1, NGDN, TGM4, RABAC1, SLC29A4,
CHUK, RRP8, FBXO27, TMED3, VPS4B, NOL8, RFX3, GADD45B, PDE7A, LUC7L3, LMBRD2, COL15A1, CEMIP, APTX, NALF1, MON2, B9D2, DAPK1, FBLN1, TSPAN3, IFT172, GANAB, EDIL3, WDR12, TONSL,
ZNF609, CTSK, DPH2, TPM3, MACF1, PKDCC, GSTM4, TSLIG3C, CBX7, ARL8B, PIF1, SIRT6, UBD, FHDC1, RAB11FIP5, ETV1, GPSM1, KSR1, ZMIZ2, METTL5, ZFR, SRM, ABCB4, ZNF524, NAXE,
ARHGAP18, NDUFS7, PTGFR, XRCC3, MAB21L2, TINF2, WDR47, MINDY1, RFXAP, DAZAP2, CDC42BPA, EVA1A, SLC43A2, CMAS, CRY1, C1orf35, LSM11, PARP15, LMF2, CPT2, OPTN, RAB26, SLBP, UBQLN4, PJA1,
LIN54, CLOCK, INPP5A, MTX3, FKBP4, ECHDC2, CSTF2T, SDF2L1, CHSY3, C1orf21, FEZ2, GPR137C, PCCB, IL17RD, COTL1, GNL3, SHROOM1, UBR3, CTHRC1, AVEN, TRAF6, KATNAL2, GALNT10, PDHA1, ZNF778,
TOMM20, ZNF181, IL11RA, EIF1AX, ABTB1, ZNF608, MST1, AGPAT4, CACNA2D4, OSBPL6, KLHL35, FSTL5, ALDH9A1, SPAG9, FZD4, LRRCC1, ZNF664, CEACAM19, PLPP1, MCM5, FGD4, KIF21B, ZNF697, FBLIM1, NET1,
RPS4X, ANKRD1, ALS2, EXOSC5, DUT, FAM117B, DIAPH1, ASB9, POC1A, PRRT2, NINJ1, DOCK9, TIMCC, ZNF736, LLGL2, TAF4, DEPDC5, PRRC1, ZNF575, PNPLA7, ADGRG1, SLC5A3, AP5B1, UNK, EPB41L3,
CD70, EPC2, CYB561, STK38L, ADCK2, PIGK, VPS51, ZNF224, AQP1, PITHD1, C5orf22, SYTL4, PEX11G, SCAF1, ORC6, SOCS3, ATP6V1B1, POLD1, KCTD20, TOP1MT, SHC4, STT3A, ZDHHC12, RNF123, GORASP1,
TEAD1, SLC29A1, CEP126, SIPA1, ZRANB1, TTC32, TMEM192, LEMD2, LDLRAD4, DEDD2, ZNF408, KRCC1, SEMA4A, MAF, CNTNAP3, NUSAP1, P2RX4, TMA16, LIG4, LACTB, KDM4B, HOXA5, IFFO2, B4GALT6, C11orf71,
SLC35A5, SDHD, MFSD12, CFAP92, ELOVL1, GNA14, ATP11B, MCM10, NNT, SLC35A4, ETS2, GPD2, SIRT7, RELT, GIMAP2, SUCLG1, NRBF2, RAB11FIP1, MSL2, KBTBD6, BFSP1, SLC25A29, SRA1, CASC3, TBC1D1,
RNF13, SERPINI1, PINLYP, PTPRE, RPS6KB2, SLC16A5, INAFM1, DHRS4L2, KCNJ2, COPS7A, ICA1, CDKN2A, SIRPB1, NPTN, AP2M1, TRAPPC6B, POLR1F, BOLA2B, SEMA4F, EIF4EBP1, ZER1, CDON, ATP5MC2, ZNF394, ARHGEF12,
TNFSF9, UBTF, TBC1D19, RAD52, IFT70A, ZNF582, COX7C, C2orf76, CLSTN3, CDKN1B, KANK3, ARK2N, NIPSNAP3A, BCAR1, TAF5, GARNL3, SPDL1, PPP2R5A, ZNF579, NLRX1, SLC2A10, ZNF684, GOLGA8B, LRRC20, EEPD1,
GPR180, TTC39C, SOX4, NALCN, IRAK2, IGFBP2, DCHS1, GOLGB1, CDAN1, IFRD1, CSNK2A2, FBXO8, ZMYM1, DENND2D, GSTCD, KIF15, ITPRIP, ACTR1B, MTDH, PIEZO1, MERTK, BIRC5, CYB5R3, TAF15, ADAMTS7,
MRPL41, FBXL18, USP21, CNKSR3, HINT1, JPT2, SRI, C1orf74, KDM1A, ZNF517, VDAC3, GALNT12, PFKFB2, RFWD3, EDC3, ACHE, CBFA2T2, L3MBTL3, GPR3, CCDC124, ANKH, FBXL17, P4HB, WDCP, MAGED2,
ERP29, RSPH3, AIF1L, BST1, NEDD4L, HSPA8, TMEM231, OST4, ENDOG, MTA3, ARHGEF6, THBS3, MAP1S, GOLGA1, POLR2H, CLSTN1, RWDD2A, ENDOV, UBAP2, APOL2, TCHP, DVL3, CEBPD, SRXN1, PEX2,
ANKRD12, RPS15A, CYTH2, RPL23A, KAT2B, PSME3, ARAP1, NCAPH2, SYT14, SNX7, CYP27A1, PSMD13, DDX18, ZKSCAN1, NOMO1, DGKE, JAG2, REEP3, LAMA4, RABEPK, TMEM41A, NEK10, ZEB1, MTUS1, DNAL1,
RAB11FIP2, TINAGL1, ADGRL1, AKAP13, ITGB8, IGFBP3, PCGF1, RTF2, RAB28, LAMB3, SNRPD1, HIKESHI, DSCC1, CCDC85B, GLG1, BCL2, SNAPC3, GATD3, LGALSL, SYAP1, HUS1, UTP3, POLR2F, TMEM222, BASP1,
ZNF202, BLK, TENT5A, COQ7, TMEM54, RSRC1, AHRR, SPG7, LMO7, ARF5, DECR2, PIH1D1, AEBP2, MRPL18, TSC22D3, CYB5A, WASF2, NR1H2, PLEKHA7, UNC5A, DHRS12, YIF1A, DBNL, RBPMS, RAB34,
ADSS2, HDGFL3, DYRK1B, ACADVL, EAPP, KMT5B, RASA4, TBC1D24, GPR107, ETV4, GLIPR1, DDX55, ZNF670, HADHB, TBC1D8, SFR1, STAC, SBNO1, AKR7A2, DMTF1, SERPIND1, SSR1, WDR43, NF1, ZNF112,
IRX5, UBXN1, NDUFA8, VPS8, WDR83, PHF12, ZBTB40, MRI1, NEB, IFI6, LEPR, POGLUT2, STEAP1B, MXRA7, RGP1, ATP6V0A1, PLGRKT, TNFRSF25, MAPK11, COX7A1, COQ10A, ZNF658, SMTN, ACSL5, HELZ2,
PNP, NADK, ARID5A, PAPOLG, ZNF441, POU6F1, EXOC8, CCDC85C, CDKL3, ZFAND2B, CENPF, DDX54, ZSWIM8, NMI, CYB5B, ADAT3, ARHGAP39, RFXANK, USP31, LYPD5, IMP4, DMXL2, QTRT2, GNPTAB, MTCL1,
BTD, DPM1, CCDC106, CEP57L1, MRPL50, VPS26B, DKK3, MAPK3, CACYBP, CHD1, GOLM2, NOP10, DRC8, WLS, CEBPB, MRPL3, POLD2, SNW1, COMMD8, MID2, ASAH2B, GTF2I, MANEA, TMEM69, MRPS18C,
C11orf91, NOG, LARP6, CARD11, PUS10, TPM2, PNO1, ERCC3, KLHL27, ADAP1, PHF23, E2F3, DYRK4, SH3BGRL2, UBE2Z, PPP1R21, NYAP1, DGCR6, CBX1, FCSK, CCDC9, ELL2, KLHL6, TKFC, TXN2,
VAV2, SCN5A, AMACR, GPC2, LETM2, TRMT10A, NEURL1, DUSP11, NHLRC4, NLGN3, RAPGEF3, MCM3AP, RASGRF2, FAM110A, AHNAK2, LDLRAP1, PHC1, SEPHS2, CCDC137, DNTTIP2, MAP3K3, CERS5, SEC22C, HSF4, CLSPN,
FZD1, RPS5, CRCP, PLEKHH3, WDR90, IRF1, MARS1, ITM2B, STIM1, UQCRC1, TMEM170A, ANKDD1A, PCDH12, MGAT4A, MAPKAPK3, SMC4, PBX3, FHIP2B, ZNF460, SLC39A14, PEX39, UCP2, ZNF521, PPP1R3G, TBC1D4,
RPL5, INPP4A, SHC3, MMD, CELSR1, RAB1B, MSANTD2, PGBD2, FRMD5, NAA50, FMO4, CLEC11A, CDH5, UBAP1L, NRBP1, PALM, PSMC3, C9orf40, IGF2, THEMIS2, RAB17, GET1, KLRC2, ACOT11, CHMP1A,
ATPSCKMT, ANKRD13A, CSNK1G2, CREG2, TBC1D9B, EPOR, SASH1, EPHB4, NEK7, MCMBP, NMRK1, YTHDF2, CTTNBP2NL, NDE1, KBTBD7, TARBP1, MRPL12, RNF114, SH3YL1, MAPK8IP1, TCP11L1, RNF19B, NACAD, CCDC122, DTX4,
ZNF48, TCF3, SLC16A13, KATNA1, ACSF2, DDIT3, FCHSD1, JMJD6, CD36, RPL7, PODXL2, STARD3NL, MLYCD, SPATA2, FAM50B, FJX1, PSMD10, YOD1, BLCAP, GNE, SLAIN2, HOXD3, CARM1, CAVIN2, RPL15,
STMN3, STAG2, DYNLL2, MRPL21, PDPK1, ANO4, PACRGL, HINT3, TSN, FDPS, PLA2G5, PXDN, TMED4, AGBL3, PRR13, NPEPL1, TSLIG2, KDSR, MOB2, ENY2, CAVIN3, UAP1L1, TSNAXIP1, SREBF2, SIK3,
TFEC, ZNF10, ACAP3, DR1, CTSC, MGLL, SLC47A1, SLC25A46, HEMK1, CSF2RB, FCGR2A, SERPINB6, DGKA, SLC41A2, ZNF772, PSG1, CLN5, NUDT8, BLOC1S1, TKT, MBNL2, JUND, KIAA0930, SNX8, USP10,
COL5A2, TENM3, KLHL7, TSLIG3A, VSIG10L, SDHA, TRAPPC14, SIX4, UTP11, NAV2, ASMTL, MGAT5B, C5orf24, CENPO, TAOK1, YWHAG, PPL, TSPAN4, TSKU, IRF9, OXSR1, SON, ZNF18, AFDN, FBL,
ADNP, TPRN, PPFIA1, MAT2B, ADCY7, TUBGCP6, EFHC1, SHROOM2, MBOAT1, MSR1, UPP1, AAK1, ADAMTSL1, SMYD4, DHX35, PIDD1, ARL6, DOCK4, AP3D1, HEY1, CRTC1, RAB12, GAK, CHURC1, CDCA7,
CPOX, YY1, ZNF277, SCYL2, HROB, OGDHL, MMS19, ARSG, C12orf75, C19orf12, CARD8, ESAM, LBX2, RLIG1, ENPP2, LRPAP1, SLC25A4, TPST2, NDUFB7, SNX3, PRKCSH, PLAC9, TNRC6C, TIAM2, GCDH,
KANK1, TAF1C, CENPP, KIAA2013, MASP2, SULT1C4, KIAA1328, EXOG, TNIP2, LRP8, IFITM10, N4BP2, ANKS6, OPA1, TMED10, TUBB6, ZNF827, PACS1, TOR1AIP1, DYNLT1, NCK1, PNRC1, FLYWCH1, FKBP14, AIP,
PPDPF, RIF1, PRUNE1, GMPR2, OSBPL9, TRIM47, ARSL, FBXL13, NPR2, ZDHHC4, KCNJ14, CLPX, DDO, PRPF38B, GASK1B, HINT2, VWA8, SH3BP5, ATF7, ZNF383, HSPB1, ZCCHC9, ARHGAP44, SSC5D, ISY1,
EEF1B2, XKR6, MRPS5, TTPAL, MTR, C1orf198, PPRC1, TRIM62, DAGLA, ATP9A, CPLX1, CIMAP1B, RPS11, TXNDC17, POLE, HEG1, SLC23A2, ATP6V1E2, PELI3, TWF2, UQCRH, RCN3, CCDC112, CSK, ZNF354A,
SPSB1, PTP4A3, BSDC1, NPAS2, CTSA, GHDC, TMEM94, SLC19A2, CNPY3, PDP1, EVI5L, HLTF, CNP, RO60, SIAH2, GEMIN2, MIER2, CXCL16, HPSE, FMC1, AP1S3, DUSP10, SLC38A7, WIPI2, GTF3A,
SEM1, KAZN, NUAK2, TNFRSF9, NOL7, RPF2, PEX3, RFNG, PLPP2, ATG101, JOSD1, FLT4, PSEN1, CCDC171, FBXL12, YIPF4, MYH14, NTN4, PRDX1, ISCA2, NOL9, LIF, KIDINS220, HACL2, FERRY3,
NCAPG2, CCIN, GTSE1, PUM3, COA4, ORAI1, KLHDC8B, TSC22D1, PDE8A, KIAA1755, NUDT16L1, EPS8L1, P3H2, CPEB4, GNB2, PITPNM1, TOMM40L, RALB, XPR1, PCDHGC4, POLR3F, ZC3H15, TIA1, DNAJC13, WWP1,
EGFL7, THSD4, ABCC4, GOLGA2, RNF6, HSPA2, EXOC4, SLC2A8, TOPBP1, SERTAD3, SLC7A2, METRN, CNOT4, WDR24, TMEM201, U2AF2, CPNE3, IER5L, TPRG1L, TBC1D16, SLC25A3, ZNF346, SARS1, CMIP, PKN3,
ESYT2, EPHX1, SPDYE3, WDR37, CCDC32, AARSD1, RPL13, ZNF665, MTMR9, CROCC, CLPTM1, SP4, CDS2, PAXIP1, DDAH1, SEC62, EEA1, SLC7A6, SYNJ2, ZFP28, DHX9, LYAR, NEK8, KRT19, SERPINA5,
ANKRD13B, ADAMTS4, ZNF335, ATP5F1E, ASF1B, CERS6, MAPK13, MTRF1L, SH3BGRL3, ZNF483, RNPEP, PIMREG, MAZ, ROM1, PPM1D, R3HDM2, ANKRD28, ZNF513, LSM12, GPR39, PEX6, NECAP1, CARD14, FBXO41, KCNAB3,
STRN4, TRMT61B, SP100, ST6GALNAC3, PLSCR4, TCTA, STAB1, MPHOSPH6, NDST2, MTERF3, FGD1, KLF16, MLX, IRF7, UEVLD, STXBP1, LMBRD1, EBAG9, PPID, MMP14, CREBL2, TNRC18, NOP9, GPRC5B, ODF2,
NHLRC1, NHERF2, ZNF654, SLC18A2, REXO1, TMED9, WEE1, ROPN1L, SUOX, CYP26B1, F2R, YIPF3, TSC1, THTPA, HEXB, CATSPER1, PGPEP1, CTIF, CLNS1A, SLC7A14, LAMA3, MRPL27, STX7, BCAM, MMP17,
ZDHHC16, FRAS1, CLEC16A, USP36, DDX1, RTTN, DBF4, FADS3, ZDHHC18, IMPACT, PPP2R3A, NDUFA2, RMND5B, USP49, CORO7, NRIP3, CHMP4C, ADAM15, ZFYVE19, ZNHIT2, ELF4, CCDC117, ZNF320, MDM4, GALNT3,
FKBP15, HEMK2, C17orf75, IQCJ-SCHIP1, PRKCA, NOL11, CTBS, SEMA3D, SLC17A5, ZBED4, PARP4, AGAP3, CD151, LRRFIP1, DCAF11, STT3B, AHDC1, PWWP2A, PITPNC1, ANKRD16, ELF2, POLR2I, SETMAR, MIF, RNASEH2A,
CTSH, SETD6, AIMP2, LRRC8A, ACP1, KLF2, FNDC3B, IGFBP6, FTSJ3, KEAP1, MAPK8, SETD1A, RPL6, SERBP1, RRP9, WASHC2A, TRIP13, SNTB2, OSBPL11, SYT1, BLVRB, NUDT16, HSBP1, USP32, SYNJ1,
MMP11, SCARB2, PPP3CA, FANK1, RNF121, ITFG1, SGSM3, BFAR, LTF, TLE3, SPATA2L, CIC, HOXB7, BBX, IQCC, CDA, KLHDC4, DAP, DDX41, MOSPD3, CAMK1, KIF13A, PIBF1, ATF7IP2, GPATCH3,
PABIR1, PROS1, MRPL38, TRIP10, CLMN, SNX32, ZNF226, MDK, CFAP44, UVSSA, LIFR, MAP3K5, ESRRA, TMTC2, GNG2, CCDC146, HAGH, MINDY2, ARHGAP17, SSNA1, ZC3H8, ZFYVE27, PPM1G, LETM1, AZI2,
MAP3K11, DNAJC9, GMPPB, PCDHGC3, TMEM212, EXOSC1, OGFOD3, ARHGEF10, GBE1, CIAO2B, PPARD, EIF2D, ABTB2, TIMM13, ST20, PDLIM4, EMILIN2, LAMP1, RPF1, ZNF266, VPS16, NAGK, GTF3C6, ITM2A, RAB24,
GDF7, FANCG, RPUSD2, LRRC75B, TEX2, CENPB, COL25A1, FBXO32, TYW5, RPL10, ARPIN, HELQ, OXCT1, LATS1, CLDN15, FBXL19, SHC2, PAGR1, S1PR3, GCOM1, LRP3, ZC3H14, RPS27A, DIAPH2, GLI3,
TIMP2, PANX2, KLHL12, PSMD8, DHX30, CNEP1R1, OSBPL7, C1QTNF1, USP46, WDR36, FAM174C, DBN1, WDR3, KDM2B, UVRAG, AP1G2, ZNF438, ATXN2, C1orf122, UBL7, DRAM1, SPEN, STAU1, PRR19, GARS1,
ARHGAP45, CHLSN, PRMT5, MBD6, BECN1, MFAP1, GSE1, WDR54, TMUB2, B3GNT8, EIF3I, SPINT1, FUCA2, PWP1, ZNF674, NOS3, ARVCF, PTPRF, SMAD3, LYPLA1, RNF32, PIK3CG, MADD, IFI27L1, RBBP8,
RPL26, ZNF519, GNRH1, ARL4C, KATNAL1, SNORC, ATRN, PINX1, CCDC93, SCARF1, AKIRIN1, SLC66A3, TERT, TRDMT1, VASP, PPP2R2A, NDUFB2, TXLNG, TRIOBP, PCDH10, MRTO4, IFIH1, EIF4G1, ZNF662, CWF19L2,
ZNF691, ANKRD17, EPN1, POLR2B, AOC2, ANPEP, ISCA1, SLC36A1, LARP4B, CMTM8, DSTN, KLHL21, C8orf82, ST8SIA6, METTL2B, TCAF1, ZDHHC24, TARS3, EIF3L, TRIM32, ECHS1, CRACR2B, AP2B1, RAB14, KLF13,
FNDC3A, UCKL1, AKAP8, RBM26, NEO1, RPL32, LENG8, KIF3C, TNIP1, AHNAK, SMN2, GCNT2, CGAS, BMS1, ACRBP, ELAVL1, PSMF1, PTK2B, PHLPP2, RRP36, DAPK3, C12orf43, CTNNBL1, EP400, DISC1,
LAMTOR4, TSGA10, SPRING1, NUCLEOLIN, PABPC1, SEC16A, NME1-NME2, PHPT1, CPAMD8, LDAF1, BAD, FDXR, TYW1, ATP5MJ, ECHDC1, DENND4B, IFNGR1, FAM174B, PILRB, TAFAZZIN, SH3BP5L, USP15, TMEM126B, GLCCI1, GCAT,
SCAMP2, COPB1, GPIHBP1, DFFA, LYN, GFPT2, SLC35G1, HAUS3, NRN1, SLC38A2, ZNF280B, AACS, TRIM41, HADHA, NDUFS3, SH2D1B, CCDC12, FRAT1, AURKB, EHD4, PARP14, ABCD4, ACADSB, TMEM161B, OLFML3,
PARS2, ACTMAP, PITPNM2, PRXL2C, ABCC3, GNPNAT1, RPS3, SLC7A6OS, ATG14, KRR1, ACIN1, ICE2, AAMP, GNG4, SACS, CACNB1, YJU2B, NFATC2, PTPDC1, NOP16, AARS2, RPL34, IBA57, CALR, NME1,
NAA15, ZNF366, USP54, XPO5, RRAD
